Organism: Homo sapiens
Source: Enrichr library LINCS L1000 Chem Pert
Set type: genes differentially expressed after treatment with a drug or compound
Resource: https://clue.io/

Up-regulated or higher (106):
DGCR6L, CEP76, FOXC2, CA4, PGM5, DOCK9, MELK, CHCHD7, HOMER2, ZNF93, CD52, NPAS2, MCM3, ZNHIT6, NCK2, UBQLN2, ZSCAN16, GGA2, ILF2, MAGI1, PPCDC, PPP1R17, DNAJC16, DICER1, ZNF84,
PRDM10, CHD8, HSPH1, CHRNG, CA3, SUB1, NHLRC2, IFNGR1, EPHX2, NCAPD2, NPTN, ENSA, HAVCR1, ZNF839, TEAD3, EIF1AX, CD44, ZZEF1, CCR9, DTNA, ZNHIT2, ZNF787, ZNF783, HSPG2, OPCML,
DNM1L, GPR107, EDA, ATP2B1, REEP5, ZNF79, KLHDC8A, ZRSR2, CAPN10, ALDH3A2, PRDM16, MSX1, ZP2, CEP164, TCP11L1, ZYX, NR3C1, ZPBP, HNRNPA3, IGHM, CALU, CYLD, POLR1HASP, NUP85, CARD10,
TMPO, CCDC59, CALHM2, HDAC6, H2BC8, SRSF11, PRCP, LAP3, DECR2, ZNHIT1, PRAMEF11, KIAA0319L, ZBTB3, PHKB, C11orf71, CAST, ZNRF4, HNRNPR, CCL18, AP3S2, ZSCAN12, ITPR1, WNT6, COPZ2, NT5C,
ITGA10, HSPA1A, ZNHIT3, RAB11FIP2, APMAP, TMEM106C

Down-regulated or lower (44):
GDI2 PAPPA2 DRAP1 P4HA2 BTC CPS1 EP300 KRT31 ARHGAP15 HYOU1 EBAG9 PRRC2C CST8 CD86 AHCYL2 CNPPD1 HMBS CD81 CCDC22 CHML HUS1 ARHGEF6 FASTKD5 CHRNB1 ASXL2
CPS1-IT1 CEP97 ELAVL1 ANKRD12 CLN3 CSPG5 ANKRA2 TCEA2 AXIN1 KCNJ12 NALF2 ARID3B PTPRJ ARPC4 CD84 MBNL1 DEPDC1 MVB12B GNAS

Set: CPC005 HCC515 6H-calyculin a-10.0
